# EPHA2

Organism: Homo sapiens
Source: Enrichr library LINCS L1000 CRISPR KO Consensus Sigs
Set type: genes differentially expressed after knockdown, knockout, mutation or overexpression of the named gene
Resource: https://maayanlab.cloud/sigcom-lincs/#/Download

Up-regulated or higher (241):
VNN1, PTP4A1, SMAD3, RND3, PROM1, GEM, SLC14A1, IGFBP1, GTF3A, PLAC8, STC1, UBB, OGFRL1, HCK, CD9, DCLK1, PLA2G7, GABRP, ENPP1, BLVRB, ASAH1, EMC3, SFXN3, FABP4, ACP5,
VTCN1, C4BPA, ACAT1, ADAM9, OLR1, CYP4B1, CPS1, CPB1, CLU, GNAS, RNASET2, AKAP8L, CAP2, WIPI1, RPL14, EVL, THBS1, UFM1, MZB1, GLUL, TNFRSF21, EOGT, TRIP10, MCOLN1, PPBP,
HEXB, AGTR1, SACS, VDAC1, MICAL2, AASDHPPT, FHL1, AKR7A3, DUSP5, LPXN, NR2F2, DNTT, MRPL2, ENO3, RTN2, FAM3C, S100A9, LEPR, LGALS3, SLC6A14, AIF1, MAMLD1, POLE2, MARCO, COL11A1,
NUDT4, TFR2, TNNI2, PDP1, CXCL12, BCL2A1, TARP, P2RX5, KYNU, DMTN, JCHAIN, PLCB3, PDE2A, AHSP, HBD, HAMP, SEMA4C, ZDHHC11, CD58, MYBPC1, GREM1, LY75, LSM3, DNAJC15, RAB11FIP2,
HP, S100A8, S100P, CTSC, FCN1, MOSPD1, IL7R, CYP2E1, IGLL1, GAPDH, LIPT1, DHRS2, CTSW, TNS1, CD44, TMCC2, IFI44, CYBRD1, LST1, ITPRID2, GUCY1A1, EREG, CCL2, C4BPB, KCND3,
SLC37A4, MGLL, ELL2, LEFTY1, IFI30, APOD, ACTB, MNAT1, FOXC1, AVPI1, FGFR2, RAB9A, TMEM158, OSBPL8, SSBP2, NTRK2, GPX7, PLGRKT, KLRK1, RPIA, AP3S1, PDGFA, HAT1, RELB, NR2F1,
BLNK, CAMKK2, PFN1, FZD1, PPM1H, MED13L, KRAS, TFPI, S100A4, C1QBP, SESN1, TM4SF1, CD59, RFC5, PRDX3, G0S2, CD36, RAP2C, SLC6A8, IMP3, PCLAF, MDFIC, SLC25A13, BICC1, FECH,
ALDH2, AP1S2, PAK1IP1, ASPN, RPS5, NT5E, SDC2, MET, ETFA, PLAAT3, PDLIM5, ELF5, RAP2A, BCL7A, AKT1, ZNF451, ALAS2, C2CD2, CRIP2, CD7, CTSS, ADIRF, DKK1, FBP1, SLC16A6,
DMXL2, VCAM1, HMGA1, GLYAT, TRAPPC2, HAUS3, PSD3, SERPINA1, NFKBIE, MMP19, GPM6B, SIX1, CXCL6, MPP1, CITED2, CBR4, NAV3, SLC39A8, ERBB2, DSTN, ANPEP, HS2ST1, ZBTB18, SMPDL3A, HPRT1,
CCNB2, RBP4, DES, DNASE1L3, HNMT, TYROBP, TMEM63A, DDX10, NPY1R, KLHDC3, CORO1C, LGALS1, LANCL1, FCGR2C, S100A11, TBC1D8

Down-regulated or lower (247):
ABAT, ABHD4, ABLIM1, ACKR3, ACVR1B, ADAM12, ADD3, ADGRG1, ADGRG2, ADI1, AHCYL1, AHCYL2, AKR1B10, ALDH1A1, ALDH3A1, ANGPT2, APH1A, APOLD1, ASCL1, ASPM, BAMBI, BAX, BCL11B, BEX1, BEX4,
BMP7, BTG2, C1S, C3, CA2, CAB39, CBX1, CCDC88A, CCND2, CDC42, CDC42SE1, CDH1, CDH2, CDK19, CENPE, CERS6, CHGA, CLCA1, CLEC11A, COG2, COG4, COG7, COL15A1, COL5A2, COL9A3,
COXFA4L2, CPE, CREG1, CRELD2, CSTA, CTSZ, CX3CR1, CXCL8, CXCR4, CYCS, DDIT4, DGLUCY, DHX40, DNMT3A, DRC9, DSP, EGR1, EIF4G3, EPCAM, ERBB4, ESYT1, FABP6, FCGBP, FGFBP1, FGFR3,
FKBP9, FMOD, FN1, GAB2, GALNT10, GALNT12, GJA1, GNAQ, GOLM1, GRAMD1B, GRB7, HAPLN1, HDAC1, HEPH, HK2, HMGCS1, HMGCS2, HMMR, HOPX, HOXB7, HSPA1A, HSPA2, HSPA5, HSPH1, HTRA1,
ID3, ID4, IFI16, IGFBP6, IL17RA, IL1R2, IRS2, ISL1, JAK1, JUNB, KCNJ2, KCTD12, KDM5B, KHDRBS3, KIF14, KIT, KLF5, KPNB1, KRT14, KRT17, KRT18, KRT6A, LAMA4, LAMP3, LOXL1,
LRP4, LRP8, LRRC32, LRRC59, LYPD1, MAP2K6, MAST4, MATN2, MECOM, MFAP2, MKNK1, MMP12, MPPED2, MVP, NDRG1, NEBL, NEDD9, NETO2, NFIL3, NLRP2, NR4A2, NRCAM, OVGP1, P2RY14, PAPSS2,
PCSK2, PCSK5, PDPN, PEG3, PELI2, PENK, PFKP, PI3, PIK3CD, PITX1, PITX2, PLCE1, PLEKHB1, PLOD2, PLPP3, PLSCR4, PLVAP, PNMA2, POSTN, PPFIBP2, PPP1R7, PRKCZ, PTCH1, PTPN13, PTPRE,
PXDN, RAB11FIP1, RAB25, RABEP2, RASSF2, RBP1, RCAN2, RETREG1, RFX5, RGS5, RIMBP2, RPS4Y1, S100A2, S100A7, SCG2, SCRG1, SERPINB3, SERPINB4, SERPINE2, SFN, SLC12A2, SLC27A3, SLC2A3, SLC2A5, SLC38A10,
SLIT3, SMAD2, SNX7, SOBP, SPARCL1, SPATA20, SPINT2, SPRED2, SPRR1A, SPRR1B, SPRR2B, SPRR3, SRPX2, ST6GALNAC2, STAR, STK10, STK39, STRA6, SYBU, SYT11, SYT17, TAX1BP1, TCEAL2, TCF4, TFF1,
TFF3, THBS4, TJP2, TLE4, TLK2, TMEM135, TMX4, TNPO2, TOM1L1, TOX, TP53BP1, TP53BP2, TSPAN8, TUBA1A, TUBB2B, TXLNA, UCHL1, UFC1, WFDC2, ZFAND5, ZNF395, ZSCAN18
